# Genes Up-Regulated In dSPNs Of HdhQ170 Vs HdhQ20 PMID32681824

Organism: Mus musculus
Source: Enrichr library HDSigDB Mouse 2021
Set type: gene signatures collected for Huntington's disease research
Resource: https://www.hdinhd.org/

Genes (286):
Abca1, Abcd2, Abhd14b, Agl, Ahi1, Akain1, Akr1a1, Ankrd45, Anln, Antkmt, Anxa5, Arhgap42, Arid5b, Atat1, Atg7, Atox1, Atp6v1b2, Atp6v1f, Atraid, B2m, Bend3, Bex1, Bex3, Bid, Bnip2,
Brinp3, Camk2d, Camk2n2, Cast, Cbx4, Ccdc122, Cct2, Cct5, Cdc42, Cdh18, Cers2, Cfap36, Cirbp, Cited2, Clasp2, Commd3, Copa, Cox5a, Cox6b1, Cox7b, Cst3, Cxcl14, Cxxc4, Dcx, Degs1l,
Dhrs1, Dhtkd1, Dis3, Dleu7, Dnajc15, Dock7, Dpysl3, Drap1, Dstn, Ebpl, Ece2, Eci3, Eef1a1, Eid1, Eif1ax, Eif3e, Eif4a2, Eif5, Emx2os, Enah, Enkur, Entpd5, Fabp7, Faf1, Fahd2a,
Faim2, Fam3c, Farsb, Fat1, Fez2, Flywch2, Fmc1, Fnbp4, Fuom, Fus, Gap43, Gas5, Gcsh, Gdi1, Gemin7, Ggact, Glrx, Gng3, Gng4, Gng5, Gprasp1, Gprasp2, Gstm2, Gsto1, Gtf3c6,
Hdac1, Hes6, Higd2a, Hint1, Hmgn3, Hmgn5, Hsd17b11, Hsdl2, Hspa8, Ifngr2, Ift22, Ift74, Igsf10, Insyn2b, Iscu, Klhdc2, Klhl4, Klhl5, Laptm4a, Laptm4b, Lgals8, Limd1, Lpp, Lrrc9, Lrrn3,
Maged1, Maoa, Maob, Marcksl1, Mdh1, Metap2, Mgst1, Mif, Morf4l1, Morf4l2, Morn2, Mro, Mrpl13, Mrpl39, Msi1, Msrb2, Myo6, Nagk, Nbdy, Ndrg2, Ndrg3, Ndst4, Ndufa12, Ndufb11b, Ndufb3,
Ndufb5, Ndufb8, Ndufc2, Ndufv3, Nedd8, Nek7, Ngrn, Ninj1, Nol3, Nop10, Olig1, Onecut1, Parl, Parva, Pcbd2, Pcdh19, Pcdh20, Pcdhgc3, Pcsk1n, Pgam1, Phyh, Plekhg2, Poglut3, Polr2a, Polr2b,
Pou4f1, Pou6f2, Ppia, Ppihl, Praf2, Prdx1, Prdx2, Prkra, Prnp, Prpsap1, Prr13, Psat1, Psme1, Psme2, Ptpa, Pygb, Ralgapa1, Rbm11, Rbm28, Rbm3, Rdx, Rlim, Romo1, Rpl13, Rpl26,
Rpl32, Rpl35a, Rpl37rt, Rpl39, Rpl4, Rpl7, Rplp1rt, Rprm, Rps20, Rps24, Rps4x, Rps8, Rps9, Rufy3, S100b, Samd14, Sat2, Scaper, Sccpdh, Scg5, Sdha, Sdhaf4, Selenoh, Selenow, Sf3b6,
Sfmbt2, Skap2, Slc18b1, Smc4, Smim26, Smpd4, Snapin, Snrpn, Snx12, Sox11, Spaca6, Srp14, Srp9, Srsf5, Stat1, Stmn2, Syp, Sytl2, Tagln3, Taok3, Tatdn1, Tbca, Tbcb, Tceal3, Tceal5,
Tceal9, Tcerg1, Tcp11l1, Tcp11l2, Tcta, Thoc7, Timp2, Timp3, Tmem183a, Tmem196, Tmem229a, Tmem238, Tmem242, Tmem243, Tmsb4x, Tnnt2, Tonsl, Tpmt, Trappc1, Trmt2b, Tsen15, Tshr, Tsn, Tspan6, Tuba1b,
Ubl5, Uqcrh, Vdac3, Wls, Wt1, Wwtr1, Xrcc5, Ywhaq, Zfas1, Zwint, Zyx

Study: PMID:32681824
